CPC007 A375 6H-t5323840-10.0
Homo sapiens, Enrichr library LINCS L1000 Chem Pert

Set type: genes differentially expressed after treatment with a drug or compound
Resource: https://clue.io/

Up-regulated or higher (165):
DDX18 ARL6IP1 CCL25 ATG9A ZNF586 RNPS1 DHRS12 GPR107 DNAI2 SYK SORBS3 ACTG1 HOXA11 BSPRY CEP76 HNF4G CD44 GTF2H2B ATP2A3 CNPY2 IFNGR1 DDX28 CACNG4 ATXN2L ALDOB
ARHGEF3 HMOX2 ARHGAP35 ADH5 HSPH1 CDV3 GABRB3 EDA CALCRL DICER1 DNASE1L1 COPZ2 SYNGR3 KIF18B BCLAF1 ARFGAP1 AK2 AMT FLJ42627 FZD3 HLF LOXL3 ALDH3A1 CDC40 EPOR
DERA COL1A1 OR10H2 ATP1A1 PHGDH CAPZA2 IGHM REEP5 AKR1B1 NPHP4 DDB1 ARHGAP33 HDC BATF AP2S1 SZRD1 SMC1A AASS ABCA4 ARID4B HEMK1 ARID5B FAIM CLN8 NREP
CDHR1 CAPN10 C11orf71 CALY PAX8 NOTCH1 FAM149B1 CYP2W1 ARHGEF15 ITPR1 ERLIN1 HSD17B11 AZGP1P1 GPR22 HEBP1 CCR9 ART1 APOE HAVCR1 CREB3L1 ACSF2 DUSP26 BIRC2 AMZ2 LAP3
CPD CLTA PLCE1 GTF2H3 ARMC1 DSG2 RNH1 ESR1 UBQLN2 DGCR11 APEH REG1CP LAMB4 CDKN2D NPTX1 CNMD BBS4 VAV3 CARMIL1 HLTF NPTN PTK2B HSP90B1 ZNF780B AHNAK
JPT2 TLCD3A FOXC2 BBX ATP11A UTP14A CCHCR1 APBB2 AQP1 CACNG5 EMC7 GHR CCND1 AP1M2 ARHGAP19 UBE2C PMM2 LDB1 LOXL1 BRS3 AGO2 C6orf62 CLDN7 MAP4K5 NUDT21
C11ORF48 DDX52 DECR2 KIRREL1 LST1 ARHGAP22 XYLB MELK DUSP5 HOMER2 SIRT3 DTWD1 ARHGAP28 PAX4 APBA1

Down-regulated or lower (72):
ADAMTS2 ADGRB3 AFF4 ALDH9A1 ALDOA ALOX5AP ALX4 ANAPC2 AP3S2 ARHGAP25 ARHGAP33 ARHGEF7 ARMH3 ATF7IP AUP1 BCL7A BEX4 BIRC5 BLOC1S1 CALM1 CCDC30 CCHCR1 CLEC1B COPB2 CRB1
CREBBP CTSE CTTN CWH43 CYP2A7 CYP3A43 DCAF16 DCAF7 DDR2 DDX3X DNAH3 DPF2 EBP EIF5A EYA2 FCGBP FEV GGA1 H2BC8 HAND2 HBB HDAC6 HLA-DMA HROB HSD17B12
IDH2 IL1R1 KAZN LPGAT1 LRRC15 MAPKAPK2 NAV2 NPRL2 NRIP3 PCM1 PIK3R4 PRB1 RASA1 RPN1 SKIC2 SLF2 STAT5B TAT TDRD3 TMCO1 TP53BP1 USP6NL
